CRCGN015_MCF10A.WT.HP_24H:K11
Homo sapiens, Harmonizome dataset Carcinogenome Chemical Perturbation Carcinogenicity Signatures

wortmannin 3.33 um perturbation at 24 h in MCF10A.WT.HP (Carcinogenome)

Set type: small molecule perturbation
Association: gene-small molecule perturbation associations by differential expression of gene following small molecule perturbation
Measurement: gene expression by L1000 assay

Increased expression (107):
- VAT1 (vesicle amine transport 1)
- HBA1 (hemoglobin subunit alpha 1)
- EGR1 (early growth response 1)
- GRN (granulin precursor)
- FHL2 (four and a half LIM domains 2)
- CASP2 (caspase 2)
- MYLK (myosin light chain kinase)
- SLC27A3 (solute carrier family 27 member 3)
- MYC (MYC proto-oncogene, bHLH transcription factor)
- MVP (major vault protein)
- ABHD6 (abhydrolase domain containing 6, acylglycerol lipase)
- FAT1 (FAT atypical cadherin 1)
- ST6GALNAC2 (ST6 N-acetylgalactosaminide alpha-2,6-sialyltransferase 2)
- GHR (growth hormone receptor)
- SCCPDH (saccharopine dehydrogenase (putative))
- LRP10 (LDL receptor related protein 10)
- ADRB2 (adrenoceptor beta 2)
- BLCAP (BLCAP apoptosis inducing factor)
- P4HTM (prolyl 4-hydroxylase, transmembrane)
- GATA2 (GATA binding protein 2)
- CIAO3 (cytosolic iron-sulfur assembly component 3)
- QARS1 (glutaminyl-tRNA synthetase 1)
- POLD4 (DNA polymerase delta 4, accessory subunit)
- ETHE1 (ETHE1 persulfide dioxygenase)
- CNRIP1 (cannabinoid receptor interacting protein 1)
- GFOD1 (Gfo/Idh/MocA-like oxidoreductase domain containing 1)
- DECR1 (2,4-dienoyl-CoA reductase 1)
- ECH1 (enoyl-CoA hydratase 1)
- PAFAH1B3 (platelet activating factor acetylhydrolase 1b catalytic subunit 3)
- PYGL (glycogen phosphorylase L)
- EIF1AY (eukaryotic translation initiation factor 1A Y-linked)
- DENND2D (DENN domain containing 2D)
- FOXO4 (forkhead box O4)
- CERS6 (ceramide synthase 6)
- AXIN1 (axin 1)
- HSPA1A (heat shock protein family A (Hsp70) member 1A)
- CASZ1 (castor zinc finger 1)
- ANXA8L1 (annexin A8 like 1)
- NOP53 (NOP53 ribosome biogenesis factor)
- TNIP1 (TNFAIP3 interacting protein 1)
- KDM5D (lysine demethylase 5D)
- HBB (hemoglobin subunit beta)
- CXCL2 (C-X-C motif chemokine ligand 2)
- IL1B (interleukin 1 beta)
- GAA (alpha glucosidase)
- KDM5A (lysine demethylase 5A)
- HSPA1B (heat shock protein family A (Hsp70) member 1B)
- LETMD1 (LETM1 domain containing 1)
- S100A14 (S100 calcium binding protein A14)
- PSME1 (proteasome activator subunit 1)
- RAB5B (RAB5B, member RAS oncogene family)
- TNFRSF1A (TNF receptor superfamily member 1A)
- EIF4B (eukaryotic translation initiation factor 4B)
- TARBP1 (tRNA guanosine 2 -O-methyltransferase TARBP1)
- RRS1 (regulator of ribosome synthesis 1)
- RELB (RELB proto-oncogene, NF-kB subunit)
- SNX6 (sorting nexin 6)
- PROS1 (protein S)
- PDLIM1 (PDZ and LIM domain 1)
- EIF3G (eukaryotic translation initiation factor 3 subunit G)
- DDX42 (DEAD-box helicase 42)
- USP9Y (ubiquitin specific peptidase 9 Y-linked)
- HMOX1 (heme oxygenase 1)
- RASSF2 (Ras association domain family member 2)
- CEPT1 (choline/ethanolamine phosphotransferase 1)
- METRN (meteorin, glial cell differentiation regulator)
- RAB13 (RAB13, member RAS oncogene family)
- C1S (complement C1s)
- VPS9D1 (VPS9 domain containing 1)
- EIF3L (eukaryotic translation initiation factor 3 subunit L)
- IMPDH2 (inosine monophosphate dehydrogenase 2)
- C1R (complement C1r)
- IGBP1 (immunoglobulin binding protein 1)
- NUDT9 (nudix hydrolase 9)
- OR10H1 (olfactory receptor family 10 subfamily H member 1)
- SPATA20 (spermatogenesis associated 20)
- GSTK1 (glutathione S-transferase kappa 1)
- TMEM43 (transmembrane protein 43)
- ANKZF1 (ankyrin repeat and zinc finger peptidyl tRNA hydrolase 1)
- EIF2D (eukaryotic translation initiation factor 2D)
- SSR3 (signal sequence receptor subunit 3)
- UBA7 (ubiquitin like modifier activating enzyme 7)
- CPNE7 (copine 7)
- TMEM50A (transmembrane protein 50A)
- AVEN (apoptosis and caspase activation inhibitor)
- ZBTB16 (zinc finger and BTB domain containing 16)
- CDIPT (CDP-diacylglycerol--inositol 3-phosphatidyltransferase)
- GLOD4 (glyoxalase domain containing 4)
- IRS1 (insulin receptor substrate 1)
- MAN2B1 (mannosidase alpha class 2B member 1)
- IL18 (interleukin 18)
- SPSB3 (splA/ryanodine receptor domain and SOCS box containing 3)
- IRX4 (iroquois homeobox 4)
- MAP1LC3C (microtubule associated protein 1 light chain 3 gamma)
- SLC8B1 (solute carrier family 8 member B1)
- TLCD3A (TLC domain containing 3A)
- NFATC2IP (nuclear factor of activated T cells 2 interacting protein)
- CTNNB1 (catenin beta 1)
- CEMP1 (cementum protein 1)
- ALDH5A1 (aldehyde dehydrogenase 5 family member A1)
- TRIM22 (tripartite motif containing 22)
- NIPAL2 (NIPA like domain containing 2)
- RNF125 (ring finger protein 125)
- EBI3 (Epstein-Barr virus induced 3)
- RALA (RAS like proto-oncogene A)
- TBC1D9B (TBC1 domain family member 9B)
- GZMM (granzyme M)

Decreased expression (187):
CDC20 CCNB2 UBE2C KIF20A PSRC1 PLK1 CDK1 BIRC5 KIF14 YKT6 ITGAE CCNA2 CCNB1 TOP2A KIF4A HMMR CENPA ASPM CDCA8 OIP5 NUSAP1 LBR DEPDC1 THAP11 AURKA
DLGAP5 SMNDC1 CDKN3 NEK2 PIMREG MAD2L1 PBK CCDC86 PSMD2 PRC1 CEP55 PTTG1 SPAG5 CDCA3 HJURP FOXM1 NCAPH TROAP RPA3 RPL39L AURKB MTFR1 GTF2A2 SPC25 CENPE
SUV39H1 HMG20B PARPBP STMN1 CD320 CBR3 PPP2R3C TTK SPDL1 NDC80 TRAPPC3 MKI67 DCK GOLT1B MYBL2 TPX2 UBE2S GEMIN2 CENPN SMC4 CDC25C DBF4 KIF15 CCNF MLLT11
KLHL7 TLK2 KIF11 CKS1B TK1 KIF18A NLRP2B NCAPD2 KIF18B WDR41 CMC2 PRR15L VDAC1 LSM5 NSD2 ERCC6L ZNF211 EZH2 MNAT1 HMGB2 ZNF143 CEP70 CDC27 TACC3 LOC124905557
EMC9 CKS2 KPNA2 PPP1R2 PPM1D BLTP3B ARHGAP11A DERL2 NCAPG2 BORA CENPS-CORT PFN1 TXNDC9 PSMB6 RACGAP1 H2AX HOXC10 HSPA14 CHKA GIN1 KDM6A GDF15 SNRPG BUB1B GTSE1
MOCS2 CYCS HSPA13 MRGBP HAT1 CCDC59 COX17 DDIT4 SHCBP1 HACD3 FAIM ALX1 CRADD SAP130 CBLL1 DHX29 SNX10 FEN1 UBA1 HMGN2 EMC6 APOBEC3A_B ECD SNRPA1 MANEA
BUB1 MED27 OGFRL1 INSIG1 NUDT19 HAPSTR1 USP14 ECT2 DNA2 UCHL5 MORC3 PIR PSMC1 PSME2 SEC61B MRPL35 NEIL3 KIF23 METTL16 COIL SGPP1 CCR5 MCM10 ASF1B KDM5C
HSF2 POLE2 FGL2 RNASE7 PSMC6 TMPO MRPL44 NUP88 SKA1 ATXN7L1 RAD51C ARID4B
